Organism: Homo sapiens
Source: CM4AI KOLF21J CRISPRi Gene Perturbation Atlas, Harmonizome

Up-regulated genes (257):
FCMR, WFDC1, POSTN, FAM149B1, AIPL1, MAEL, SYNCRIP, SECTM1, MPIG6B, B4GALNT1, XK, LY6L, AOAH, TMEM191B, SULT1E1, HERPUD1, ETV7, SPATA9, ZDHHC9, LRRC66, EGR2, ARHGAP11A, OR2A1, SPINT3, SIDT1,
ZNF438, PTPN7, DCAF16, SIM1, TPH1, KRR1, SLC5A7, GNAT2, NR0B1, CD28, NXPE2, EIF5AL1, PHF20L1, SLC1A1, TTBK2, DDTL, GREP1, GSTT4, SPINK9, C20orf144, VCX2, SH3RF1, B3GNT8, DDX49, ASB11,
WWP2, LRRC43, RNF39, SPATA22, STK11IP, CCDC57, GLT6D1, ASIC3, C19orf25, FOXP3, OVCH2, TMEM270, CTHRC1, CDHR4, CATIP, TLR7, NDRG1, PIMREG, PCDHA7, DYRK2, C1orf185, DHRS9, TMEM212, KDM3B, SLN,
PPP1R3A, ANKRD33, NANOG, SP2, PRSS21, ADGRA1, ANGEL1, RHOXF2, SPRED2, STK16, PRR29, AKAP19, CTXN2, OXT, TDRD6, HES5, LMOD2, LEKR1, TLR1, SMAD7, CTAGE9, CHKA, FCN3, SCN2B, HGD,
SLC34A1, TTBK1, MT3, SPDYE4, SMPX, IL18, BCL2A1, NDUFA10, LRAT, MAPK8IP2, KLK3, H3C3, SLX1A, C6orf118, SLC25A19, H2BW2, GPAT2, NOBOX, MYH4, PRM1, NRIP2, NANS, ALDH3A1, CPED1, MMP10,
BSX, OR13A1, EPPIN, NUTM2F, KCNU1, OR9A2, KCNA2, PTPN22, TTPA, OR2F1, ALAS2, GATA4, TGFBI, LEP, SDR16C5, ZNF831, TRIM15, ABCA9, GPRC5D, MCEMP1, FBXO47, C22orf42, GHR, EBLN1, TMEM168,
TTLL6, COL16A1, TEX38, PADI6, ETV3, NR1D2, GFY, SIAH3, FAM174A, GALNTL5, IER2, NLRP5, SERPINB8, ANGPTL5, BLNK, CGB7, GAD1, C1QTNF2, ARSF, RSPH6A, AMZ1, LRTM3, CLIP4, FOXN2, LGSN,
CLEC6A, DND1, C7orf57, FEZF1, KCNN4, B3GNT9, CLDN22, SESTD1, CLXN, ONECUT2, NKIRAS1, CUL4B, NNMT, CIMIP1, P2RX3, OR2V2, OR51B5, RSAD2, CXCL16, PRSS54, EDDM3A, MC5R, HHATL, MYMK, LACTBL1,
NANOGNB, HES2, BSND, STMND1, P2RY6, KCNJ9, GPR87, UNC45B, DNASE1L3, CFB, DUOXA1, ASB13, UTS2B, CFAP263, MLN, GPR37L1, TERF2, APCDD1, ATP2A3, OR2A25, ERLN, APOF, CTXND2, RBPJ, DPEP2NB,
CYSLTR1, TMED8, TRIML1, ANKRD63, BANF2, AZI2, RS1, CDC14B, OCSTAMP, RHNO1, CYLC1, TRPC4AP, OR5AN1, TGM3, DHRS2, MZB1, CALR3, LYSMD4, ABCC10, PPEF2, SPATA31G1, RXRG, TEKT5, TMEM86A, PNLIPRP3,
CASQ1, UFSP1, DNM3, IP6K3, SPI1, CCDC116, NKX6-1

Silenced gene: RHOXF1
